Gene list: SDHAF3
Species: Homo sapiens
Database: Harmonizome dataset CM4AI KOLF21J CRISPRi Gene Perturbation Atlas
Description: succinate dehydrogenase complex assembly factor 3.  (NCBI Entrez Gene Database, 57001)
Set type: gene perturbation
Association: gene-gene perturbation associations by differential expression of gene A following perturbation of gene B
Measurement: gene expression by RNA-seq

Increased expression (224):
RNF151, BTK, MILR1, OR2B6, OR10A6, DUSP15, GJB5, GJB1, AVEN, KCNJ1, HEATR9, SERPINA11, NTRK1, HLF, CST11, GOLGA2, CD96, LRRD1, HTR6, UCN, ACTG2, SCNN1G, GABRA3, TAS2R1, ZAP70,
SPACA3, MPP4, RTP3, SLC10A5, PCDHGA11, IL23R, NPR3, ZC2HC1B, CLEC14A, MYO1A, SLC23A3, FSCN2, KHDC3L, SOWAHB, SHE, MUC22, NAA11, TAS2R10, CORO6, UPF3B, SPATA31G1, FMOD, PKD2L1, MUSTN1, LMNTD1,
PROX2, IQCF3, TMEM40, GC, TSPAN8, SRGN, HAO2, CIMIP2B, LOC124903233, H3-4, CCDC190, NSG2, SMIM38, NFIX, DEFB108B, GIPC3, FAM228A, KL, BEST2, CATSPER1, CKB, OR8D4, PTGDR2, IRF4, IFIT1,
SLC35D3, FRMD7, SMPDL3A, IL4, OVOL3, FGFBP1, FGFBP2, STARD6, RASAL3, C1QL2, SLC9A2, RNF113B, PDE1B, AWAT1, TAS2R5, F11, THBD, BAIAP3, AADAC, CFAP47, PTPN22, HTR2A, LY96, KRT17, ZC3H12D,
COL9A2, GNG8, CLK3, AMN, ANKRD55, KCNK7, KCNK9, SLC22A24, CDHR5, NOX1, ADAM7, CXCR2, AQP7, CLDN34, EXTL1, EDN1, TPSB2, C16orf78, NPBWR1, TRIM55, TBXA2R, ENTPD8, TSPAN32, B4GALNT1, ASAH2,
GJC2, SYTL4, FOXP3, POU5F2, HEPACAM, PDK4, ANGPTL5, GPRC5A, CFB, CFI, BCL2A1, SETD1A, NLRP6, OSR1, EOMES, CLCA2, DLX3, NOBOX, LY6G6D, PRRX1, DAGLA, CARD6, C11orf42, NUTM2D, SLC7A4,
AMER2, CNGB1, CREB3, STAMBPL1, SLC25A39, RRP8, DNM1, DNAJC17, DRICH1, H2AC13, RHEBL1, BTBD2, ZBTB3, ZNF579, DNAL4, CLDN5, AP2A1, PLRG1, CC2D2A, C7orf25, ACTR6, CEP295, CHIC1, CLBA1, THAP12,
FBXO31, WDR62, TRMT112, NAA80, PDCD1LG2, LDLRAD3, C1D, KIF26B, IMP4, TGFA, CMTM8, APLN, ADAMTS15, ACOT8, SOX11, METTL1, SOCS1, IL20RA, ZDHHC13, DTNBP1, KRR1, FGD5, DMAC1, GMPPA, RPS27L,
SLC5A4, PDGFRA, IGF2BP1, ANKRD44, ZMYND11, PMEPA1, MACROD1, KMT2D, ANKRD24, SPTLC1, ZNF684, ASB8, GKAP1, VPS54, DOCK6, VTI1A, MATK, FLOT1, TRA2B, PNRC1, H2BC26, DALRD3, ZNF714, GLCE

Decreased expression (124):
RAB9A, UBQLN4, PTCD3, AP3S2, ATE1, CDX4, WDR93, PCDH19, PLEC, ALDH1B1, TOMM20L, RPF2, UGT3A1, NFATC3, GARIN1B, SPATA13, FAM78A, PPP6C, MGME1, CLCN3, SREBF2, NPTXR, CHST1, LAG3, EFHB,
ASPG, FAM167A, CLIP3, RP1, SLC25A41, GALNT9, SGPP2, SLC30A5, SFXN3, KCNRG, FSCN3, GDA, SLC37A2, WTIP, SLC16A6, PARP15, ZBED1, DOK7, CYS1, EMP1, PLCD4, FMO1, TBC1D3L, HLA-DOB, TAF9B,
RBM24, SPATA24, REP15, CNTN6, NUTM1, KLHL14, DRC1, SMIM47, FCGR2A, OAF, PPP1R16A, SLIT2, SCAPER, PRLR, NTN1, GAD1, TMEM184A, IGFBP5, RAB18, FBXO48, SKI, POM121, TENT5B, RFX1, R3HDM1,
LTBP3, PTGES, SGCD, KDM8, EML1, SDC4, SLC25A17, PSME2, SDHAF3, PRX, KIF5C, ABTB2, EVA1C, TRUB2, RASSF7, CDCA2, SETBP1, KIF4A, RBP2, CENPN, LYPD3, LHFPL2, SWT1, SNAI1, ABCB4,
CARNMT1, PHACTR1, ZNF135, SNX6, ZNF527, STYXL1, ERBB3, DYNC1LI1, GRIN2C, ARL9, MROH6, ENPP5, SETMAR, STK40, HSD11B2, CEP15, ATF3, MCF2L, DZANK1, HCN3, CLN3, UBE2E2, AP4B1, DVL1
